Organism: Homo sapiens
Source: Enrichr library HDSigDB Human 2021
Set type: gene signatures collected for Huntington's disease research
Resource: https://www.hdinhd.org/

Genes (65):
- AKAP6 (A-kinase anchoring protein 6)
- UPP1 (uridine phosphorylase 1)
- PSG4 (pregnancy specific beta-1-glycoprotein 4)
- ATP2A1 (ATPase sarcoplasmic/endoplasmic reticulum Ca2+ transporting 1)
- PSG8 (pregnancy specific beta-1-glycoprotein 8)
- PSG9 (pregnancy specific beta-1-glycoprotein 9)
- ATF3 (activating transcription factor 3)
- CEACAM1 (CEA cell adhesion molecule 1)
- CMYA5 (cardiomyopathy associated 5)
- RPL3L (ribosomal protein L3 like)
- TWNK (twinkle mtDNA helicase)
- FSD2 (fibronectin type III and SPRY domain containing 2)
- FXYD6P3 (FXYD domain containing ion transport regulator 6 pseudogene 3)
- SCN4A (sodium voltage-gated channel alpha subunit 4)
- MYBPC1 (myosin binding protein C1)
- CYP2C19 (cytochrome P450 family 2 subfamily C member 19)
- CEACAM7 (CEA cell adhesion molecule 7)
- CORO6 (coronin 6)
- APOBEC2 (apolipoprotein B mRNA editing enzyme catalytic subunit 2)
- TXLNB (taxilin beta)
- SCN4B (sodium voltage-gated channel beta subunit 4)
- COX7A1 (cytochrome c oxidase subunit 7A1)
- FRY (FRY microtubule binding protein)
- TNNI2 (troponin I2, fast skeletal type)
- RYR1 (ryanodine receptor 1)
- TNNT1 (troponin T1, slow skeletal type)
- PSG1 (pregnancy specific beta-1-glycoprotein 1)
- RBBP5 (RB binding protein 5, histone lysine methyltransferase complex subunit)
- ALPK3 (alpha kinase 3)
- PSG7 (pregnancy specific beta-1-glycoprotein 7)
- CYP2C18 (cytochrome P450 family 2 subfamily C member 18)
- ATP1A2 (ATPase Na+/K+ transporting subunit alpha 2)
- FLNC (filamin C)
- AK1 (adenylate kinase 1)
- TSPAN13 (tetraspanin 13)
- MYBPC2 (myosin binding protein C2)
- PPP1R3A (protein phosphatase 1 regulatory subunit 3A)
- CYP2C9 (cytochrome P450 family 2 subfamily C member 9)
- SYPL2 (synaptophysin like 2)
- PGAM2 (phosphoglycerate mutase 2)
- PSG6 (pregnancy specific beta-1-glycoprotein 6)
- CEACAM5 (CEA cell adhesion molecule 5)
- ANKRD23 (ankyrin repeat domain 23)
- PERM1 (PPARGC1 and ESRR induced regulator, muscle 1)
- CEACAM6 (CEA cell adhesion molecule 6)
- LDB3 (LIM domain binding 3)
- SLPI (secretory leukocyte peptidase inhibitor)
- TTN (titin)
- CACNA1S (calcium voltage-gated channel subunit alpha1 S)
- NRAP (nebulin related anchoring protein)
- LRRC2 (leucine rich repeat containing 2)
- ACTA1 (actin alpha 1, skeletal muscle)
- ACTN3 (actinin alpha 3)
- HSPB7 (heat shock protein family B (small) member 7)
- LPL (lipoprotein lipase)
- PYGM (glycogen phosphorylase, muscle associated)
- OBSCN (obscurin, cytoskeletal calmodulin and titin-interacting RhoGEF)
- ACTC1 (actin alpha cardiac muscle 1)
- FXYD6 (FXYD domain containing ion transport regulator 6)
- CES3 (carboxylesterase 3)
- FABP3 (fatty acid binding protein 3)
- CASQ1 (calsequestrin 1)
- PSG3 (pregnancy specific beta-1-glycoprotein 3)
- RTN2 (reticulon 2)
- HTT (huntingtin)

Gene list: CAG Length-Dependent Genes In 10 Mon Mouse Liver PMID26900923
Study: PMID:26900923
